MXRA8
Homo sapiens, Harmonizome dataset LINCS L1000 CMAP CRISPR Knockout Consensus Signatures

matrix-remodelling associated 8.  (NCBI Entrez Gene Database, 54587)

Link: https://ncbi.nlm.nih.gov/gene/54587
Set type: gene perturbation
Association: gene-gene associations by differential expression of gene A following perturbation of gene B
Measurement: gene expression by L1000 assay

Increased expression (250):
WDR7, DNAJA3, PLK2, MICAL2, BMP4, CXCL10, CXCL9, SOD2, TNFSF10, S100A8, IKBKE, RNF6, CADM1, PHACTR2, CXCL11, PTK2, GZMA, AMIGO2, TAGLN, MMP9, CITED2, ACSL1, IRS2, COL11A1, IL32,
ENC1, KRT7, CD55, ZNF91, IL18, CD40, MYC, EFR3A, OSBPL10, IDO1, NXN, GALNT1, COG7, ENTPD4, CFB, SLC31A2, AKAP8, NOX4, KRT17, ANXA3, CD163, VEGFA, NUAK1, FOXO1, ZFPM2,
TNS3, SFRP4, PDGFC, METRN, HHEX, ADAMDEC1, SLC1A3, KRT23, HBEGF, CDKN1A, CXCL13, CCL8, ELANE, ANOS1, CCNA1, JAG1, ZNF512B, WASHC4, H2BC12, CYBB, HOMER3, MNDA, SOCS1, SLC30A1, NNMT,
AZU1, PDPK1, GBP1, TLR2, OSBPL8, LY96, ALDH7A1, MIR22HG, HBD, CST7, ZCCHC2, GNPTAB, AIM2, NIT1, GNS, SULF1, RTN2, SH3BGRL, DSE, NR4A2, CD14, HS2ST1, ORC1, GREM1, S100A9,
ST6GALNAC5, ELF4, CCNA2, TMPRSS4, RARRES2, ARNT2, C1QA, HIRA, COL10A1, RIN2, DSC2, F13A1, NCDN, ZKSCAN1, AKAP9, H2BC5, DLG1, STAB1, FLT1, LYST, GBP2, AZGP1, TASOR2, ADARB1, DIO1,
CHAC1, DRAM1, TRIM14, QKI, MPHOSPH8, MPZL2, ZNF652, RND3, ZNF12, CARD10, FNDC3A, IGF2BP3, NUPR1, FRY, ERBB3, HECA, NFE2L3, STK39, CDH13, NEAT1, IQGAP1, KLHDC10, TFEC, BRD4, CXCR4,
CORO2A, CA2, PLAU, SLC7A7, TNFRSF12A, AMPD3, CSRP3, WSB1, DOCK9, GARS1, SUSD6, FGD6, TMEM158, DYRK1A, BIK, MEIS2, ATG101, LRRC1, CAV2, TNFSF4, MS4A6A, CNPY2, GLUL, SULT1A1, CCL2,
HSPH1, TRIB3, ZNF430, ESR1, PRSS21, SERPINB8, C1QB, MRPL13, KLF5, BYSL, SLC38A1, ANO1, LEPROTL1, ASPN, NPTN, CTSB, ASNS, TENT4A, SLC2A5, SAMD4A, BMP2K, ZNF394, ZBED2, FILIP1L, SAT1,
PAWR, LOXL2, RGS13, TLR4, AHSP, TMEM87A, TNNT1, TNIP1, ADAT1, SCARB2, STX3, NRCAM, RRM2, ACOT13, SNAI2, CTSA, IL2RB, PDLIM1, DEFA4, RGCC, EXT1, DOCK4, PLVAP, DGKZ, SRCAP,
MEST, AQP5, WASL, SKAP2, MAPK8IP3, GMCL1, SLC20A1, ACTN1, ITPR1, TMEM132A, GUSBP3, CYP4B1, GNA11, PDZD2, PLXNA2, BAZ2B, KLHL2, ALAS2, PTK2B, RNASE3, ST3GAL1, CLEC2B, IL1RN, CYB5R2, MAN1A2

Decreased expression (249):
SRC, CXCL12, GAPDH, SRPX, DLK1, LGALS13, OLFML3, TFF1, MAL, IGFBP5, AKR1C3, SSBP2, STEAP1, FGFR3, ANPEP, IGFBP6, SPRED2, GSTA4, UCHL1, TSPAN8, CHEK2, USP7, CDC20, GLOD4, CLTB,
ATP10B, TYRP1, SEMA5A, ALDH1A2, CASP10, PRKCA, EMP2, FAM171A1, CXCL14, DEFB1, AQP3, AOC1, TP53I3, MOXD1, IMPDH2, SPINK5, PDCD4, PRUNE2, SERPINB6, FCGBP, TUBB2B, SORD, LCP1, PCDH9, LEFTY1,
BEX1, BHLHE41, XPO7, PAMR1, GPA33, LRP4, ALCAM, AKR1C2, IGFBP4, CEACAM5, GATM, BAMBI, PSMD4, C14orf132, TCTA, JUND, PRR5L, GPC3, PPARG, PCOLCE, PCCA, SYNM, ELF3, NOVA1, QPCT,
COL1A2, ACAT2, LAMC1, LGALS4, SATB2, TUBB2A, ICAM3, RUBCNL, HOXC6, ABCG2, MMP3, PSMB3, ID4, CYBA, IL1R1, GLDC, PRKD1, DIRAS3, CREB3L1, HPGD, POPDC3, CDH1, FAR2, ENO1, DKK1,
PITX3, ESD, NUTF2, FHL1, FABP1, ECI2, MARCKSL1, COL6A1, IFIT1, EMX2, JAM3, TRIP10, SLC3A1, DUOX2, MAP2K6, CDKN2C, HMGB3, TNC, REG3A, NTS, CDH2, COLEC12, ACP6, AKR1B10, JPT2,
PDK4, S100A7, CDH3, YWHAE, PCOLCE2, ETFB, UBE2S, UGT2B28, PPP1R3C, CLCA1, LOC730101, SELENOP, ALDOB, CALML3, HDAC1, GPD1L, SMAGP, TMEM38B, DHCR24, PSMB6, MACIR, COL6A3, HAS2, USH1C, EFHD1,
FBLN5, EMP1, AKR1C1, HSPA2, TPX2, EIF4A1, NDN, EPHB2, KCNK2, EEF1D, OLFM4, C1orf115, MAGEA3, JPT1, BATF3, HEY1, SIGIRR, ADH5, ENPP2, FERMT1, DIPK1A, IFI44, EDNRB, ABCA8, CTNNAL1,
NUDT21, S100B, MLF1, PSAT1, ACVR2A, ARHGAP19, OLFM1, HSBP1, ADD3, CYP2C18, HEPH, CEACAM7, BLNK, FADS1, MELK, YBX1, LAGE3, SRR, CIB1, AHCY, CPT1A, TAF15, PDZRN3, PRMT1, DLGAP5,
CAPNS1, MALL, SKP1, PLLP, LGR5, SEPTIN6, GINS2, LPXN, PROS1, MATN2, TDRD12, DPEP1, PSMD13, RAB11A, ZDHHC11, PSMD10, ZSCAN18, IVNS1ABP, ELOVL2, SHOX2, LEPR, MTMR11, PLIN3, NID2, CD248,
PTTG1, NSG1, SPAG16, LOC283683, OXTR, AMACR, AHNAK2, ZNF217, FGFR4, BRCA1, ALDOA, TIMM22, ZDHHC14, TST, ANXA6, DHRS3, COG4, NLGN4X, DDX50, MMD, LIG1, FMO2, FSTL1, TAF9B
